# RAB34

Organism: Homo sapiens
Source: CM4AI KOLF21J CRISPRi Gene Perturbation Atlas, Harmonizome

Up-regulated genes (262):
ABCA8, ABI3, ACTMAP, ADCY4, AGAP2, ALLC, ANKRD31, ANKRD61, ANXA10, APOH, ARMCX5-GPRASP2, ART1, ATP5MGL, B3GNT8, BAAT, BHMT, BTNL9, C19orf73, C2CD4A, C2CD4B, C2orf72, C5orf58, CABP4, CACNA1I, CACNG3,
CCDC87, CCN3, CCNG2, CD300LF, CEND1, CENPM, CFAP45, CFAP99, CHCHD2, CHD5, CHI3L2, CHRNA10, CIMIP2C, CITED1, CMTM2, CNOT7, CNR2, COA1, CPZ, CREB3L2, CSAG3, CX3CL1, CYP26A1, DACT1, DAPL1,
DAW1, DDX53, DDX60L, DKK2, DLX4, DNASE2B, DPPA4, DUSP13B, DUSP9, EBF2, ETV5, F2, FAIM2, FAM186B, FAM240C, FBXO40, FLRT3, FOXS1, FPR1, FXN, GAGE10, GAL3ST2, GALR2, GCH1, GDF6,
GDNF, GDPD4, GFRA4, GIPC3, GLI3, GNRHR, GPX2, GRIN2A, GRM6, GRXCR2, GSG1L, GTSF1, H2BK1, HIPK4, HLA-G, HLX, HMGN3, HMGN5, HMX3, HNF1A, HRH3, HTR1B, IFFO2, IFIT1B, IHO1,
IL11, IL17D, IL1R1, IL31RA, IRF7, IRF8, IRX4, IZUMO3, KCNF1, KCNH4, KHDC1L, KLHL1, KLHL35, KLK11, KLK3, LAYN, LBHD1, LGALS7B, LILRA6, LIPA, LITAFD, LMLN, LRFN4, LRRC3, LRRC70,
LRRC73, LTB, LVRN, LYZ, LYZL4, MAGEB3, MAOB, MAP3K19, MARCOL, MCF2, MFAP4, MICALL2, MMP3, MOB3C, MSLN, MST1, MTHFR, MUC1, MYADML2, MYEOV, MYMK, MYZAP, NANOS2, NAT16, NPIPA7,
NR0B1, OOSP1, OOSP3, OR10G9, OR2L2, OR4D2, OR56A4, OR5A1, OR7D2, PAPOLB, PCDHA6, PCDHB14, PCDHGA9, PEAR1, PHF24, PIRT, PKP3, PLVAP, PRICKLE4, PSKH2, PSMA8, PTGFR, PTK6, PTTG2, PVRIG,
RASSF10, RCAN1, RCN3, REM2, RGPD1, RHCG, RIMBP2, RIN1, RLN3, RNF113B, RPUSD4, RRH, RSAD2, RSPH10B, RUMY3, S100A14, SARDH, SERPINB4, SGCG, SHISA8, SLC11A1, SLC17A6, SLC2A2, SLC2A7, SLC30A4,
SLC38A7, SLC44A4, SLX1A, SP2, SPAG6, SPAG8, SPAM1, SPICE1, SPINT4, SPMIP6, SPMIP9, SPRN, SRD5A2, STARD9, STOX2, STX11, STYXL2, SV2C, SYDE1, SYT15, TAS1R1, TAX1BP3, TCHP, TEC, TEKT2,
TEX101, TF, TGOLN2, THPO, THTPA, TJP1, TMEM235, TMPRSS11F, TMPRSS6, TNFRSF6B, TNIP3, TNNI1, TREH, TRPM2, TSNAXIP1, TSPAN7, TSR3, TTLL3, TUBA3E, U2AF1L4, UBL5, UCN, USP12, VMO1, VSTM2A,
VSTM2B, VWA5B2, WASF1, WNT8B, ZBTB3, ZIC4, ZNF155, ZNF285, ZNF395, ZNF844, ZNF99, ZSCAN16
